Set: CRCGN016_MCF10A.TP53.M_24H:M05
Species: Homo sapiens
Database: Harmonizome dataset Carcinogenome Chemical Perturbation Carcinogenicity Signatures
Description: bis(chloromethyl) ether 33.43 um perturbation at 24 h in MCF10A.TP53.M (Carcinogenome)
Set type: small molecule perturbation
Association: gene-small molecule perturbation associations by differential expression of gene following small molecule perturbation
Measurement: gene expression by L1000 assay

Increased expression (8):
INPP4B, STIMATE, CXCL2, CHN1, SPAG4, GADD45A, FZD1, CASP2

Decreased expression (9):
KRT14 MPC2 GRN NLRP4 EXOSC4 STXBP2 NUSAP1 KCNK1 TRAPPC6A
